# Genes Up-Regulated In Expression In Striatum From 10 Wk HdhQ111 HD Mice GSE19780

Organism: Homo sapiens
Source: Enrichr library HDSigDB Human 2021
Set type: gene signatures collected for Huntington's disease research
Resource: https://www.hdinhd.org/

Genes (238):
ABI2 ADAM10 ADAR ADCYAP1R1 AMPD2 ANKS1B AP2B1 APC ARF1 ARF3 ARHGEF15 ARHGEF2 ARID1A ARPP21 ATM ATP6V0A1 ATXN2 ATXN7L3B B3GAT1 BAZ1B BCL11A BCL2L1 C1QB CACNB1 CACNG2
CADM2 CALB1 CALN1 CALR CAMK1D CAMK2A CAMKK2 CBX5 CBX6 CCAR1 CDC37L1 CDH13 CDK5R1 CDS2 CELF1 CELF4 CHST11 CNTN1 CORO2B COX15 CPSF6 CPSF7 CTNNBIP1 CYTH1 DCAF12
DCLK1 DCTN5 DCX DKC1 DLG2 DLG4 DNAJB6 DNAJC5 DOCK7 DSCAML1 DZIP1 EBF1 EIF4G1 EMSY EPB41L2 FADS2 FAM168A FAM20B FLRT2 FOXP1 FST FUS GABRA4 GAPVD1 GATAD2B
GDA GIGYF1 GPD1 GPX6 GRIA1 GRIA2 GRIA3 GRM5 GTPBP2 HIPK2 HNRNPA1 HNRNPA1L2 HNRNPA1L3 HNRNPAB HNRNPU HNRNPUL1 HPCA HS2ST1 IFNAR1 KALRN KANTR KAT2A KCNAB2 KCNQ1OT1 KCNQ2
KDM6B KIAA0319L KIF1A KIF5A KIRREL3 KLF13 KLF9 LARP4 LMBR1 LRP1 LRRC4C LUC7L2 MALAT1 MAP2 MAPK8IP3 MAPRE2 MARCKS MARF1 MBTD1 MCCC1 MED13L MEG3 MEG8 MGAT4B MIA3
MRTFB MYCBP2 MYH9 MYT1L NAV1 NDFIP2 NDUFA10 NEDD4L NFIB NPEPPS NRIP1 NRXN2 NRXN3 NSD2 NSF NTM NTRK2 NUCKS1 NUFIP2 OGT OS9 PABPN1 PBX1 PBXIP1 PCSK2
PDE7A PEX11A PEX6 PFDN1 PHACTR1 PHF20L1 PHF21A PI4K2A PITPNC1 PLPP3 PNMA8B POLB PPP6R3 PRRC2C PTEN PUM1 PURA R3HDM1 RAB14 RAB27B RAB40C RABGAP1 RALGAPA1 RASAL2 RGS17
RGS5 RNF166 ROCK1 RPS8 RUSC1 SCAMP5 SCARB1 SCN2A SDC4 SENP7 SEPTIN3 SERTAD2 SET SETSIP SF3B3 SFSWAP SLC12A5 SLC25A27 SMAD4 SNHG11 SORBS1 SORT1 SPOCK2 SPPL2A SREBF2
SRRM2 ST3GAL2 STRBP SV2A SYT1 TACC1 TANC2 TANGO2 TAOK1 TCAF1 TCF4 TEF TENM2 THRAP3 TNIK TOM1L2 TRIM2 TRIM41 TRMT1 TUBB2A TUBB2B TULP4 UQCRC2 USP12 USP15
VWA5B2 WDR26 WIPI2 YOD1 ZCCHC7 ZDHHC21 ZNF180 ZNF207 ZNF280D ZNF451 ZNF462 ZNF827 ZZEF1

Study: GSE19780
